GSE195503 3 V 0 PROGESTERONE HUMAN (part 2 of 2)
Homo sapiens, Enrichr library RummaGEO DrugPerturbations 2025

Study: GSE195503
Set type: genes differentially expressed after treatment with a drug or compound
Resource: https://rummageo.com/

Down-regulated or lower, continued:
BCL7B, BDNF, BET1L, BEX2, BEX3, BGN, BICC1, BLMH, BLOC1S1, BLOC1S5, BLTP2, BLVRB, BMAL1, BMF, BMP2, BMP2K, BMP4, BNC1, BNC2, BNIP3L, BOK, BPHL, BPNT2, BRK1, BROX,
BTN3A2, BTN3A3, BZW2, C14orf132, C14orf93, C17orf107, C19orf81, C1QL1, C1QL4, C1QTNF1, C1QTNF5, C1R, C22orf23, C3orf52, C4A, C4orf46, C6orf141, C6orf47, C8orf88, C9orf40, CA12, CA13, CA5B, CABLES2, CACNA1G,
CADM3, CALCOCO1, CALD1, CAND2, CANX, CAPN5, CARHSP1, CARNS1, CASC3, CASTOR1, CAV1, CBX1, CCDC167, CCDC50, CCDC80, CCHCR1, CCNB1IP1, CCNG1, CCS, CCSAP, CCSER2, CCT2, CD151, CD2BP2, CD63,
CD99L2, CDC25B, CDC42SE1, CDCA7L, CDH10, CDH24, CDH6, CDIPT, CDK14, CDK2, CDKN1B, CDKN2C, CDKN3, CELF2, CELSR2, CEMIP2, CENPB, CENPH, CENPI, CEP15, CEP85, CEP89, CETN2, CFAP418, CFB,
CFL2, CHAF1B, CHCHD2, CHML, CHMP2A, CHMP2B, CHMP6, CHORDC1, CHRM2, CHST12, CHUK, CIB2, CIRBP, CLCN3, CLCN4, CLDN11, CLIC1, CLIC3, CLIP1, CLIP4, CLMP, CLOCK, CLSTN1, CLSTN3, CLTA,
CMTM4, CNKSR2, CNN1, CNN3, CNOT11, CNOT7, CNPY4, CNRIP1, CNTN1, COA3, COL12A1, COL3A1, COL5A3, COL6A3, COL8A2, COMMD3, COMMD4, COMT, COPS4, COPS7A, COPS7B, COPZ1, COQ7, CORO1A, COX4I1,
COX6A1, COX6B1, COX7A2L, COX7B, COX7C, COX8A, CPA4, CPNE3, CREB3L4, CRIM1, CRIPT, CRTAC1, CRYL1, CSDC2, CSDE1, CSRP2, CTDSP2, CTPS1, CTSV, CUL4B, CUL9, CUTA, CXADR, CXCL6, CYB561,
CYB561A3, CYB561D1, CYB5B, CYB5R3, CYLD, CYP2U1, CYP51A1, CYSTM1, CYTH3, DAB2, DACT1, DAD1, DAPK1, DBI, DCAF16, DCLK1, DCN, DCPS, DCTN3, DCTPP1, DCXR, DECR1, DENND4A, DENND4B, DENND5A,
DENND6A, DEPDC1B, DESI2, DGKA, DGKB, DHCR24, DHCR7, DHPS, DHTKD1, DIAPH2, DKK1, DLK2, DMAC2, DMD, DNAAF10, DNAJC12, DNAJC14, DNAJC19, DNAJC22, DNAJC4, DNAJC6, DNAL1, DNALI1, DNM1, DNMT3B,
DNPH1, DOCK11, DOCK5, DOK5, DOK7, DPAGT1, DPF1, DPH6, DPP4, DPY19L1, DPY19L4, DPYSL3, DSEL, DSTYK, DTWD2, DTX3, DTYMK, DUS4L-BCAP29, DUSP12, DUSP16, DUSP22, DUSP3, DUSP8, DUT, DVL2,
DYNC2LI1, DYNLT1, DYNLT3, DZIP1, E2F5, E2F7, EAF1, EBF4, ECHS1, ECI1, ECI2, EDIL3, EEF1A2, EFNB3, EGFL7, EHD2, EHHADH, EID1, EIF1AD, EIF2S2, EIF2S3, EIF4E3, ELF4, ELOF1, ELOVL6,
ELP4, EMC2, EMC6, EMC8, EMSY, ENAH, ENPP1, ENSA, ENTPD4, ENTREP3, EPB41, EPB41L2, EPB41L5, EPHA3, EPHX1, EPS15L1, EPS8, EPSTI1, ERBB3, ERBIN, ERCC2, ERG28, ERGIC1, ERICH5, ERLIN2,
ERV3-1, ESD, ESPL1, ESR1, ESYT3, ETF1, ETNK1, EXOC6, EXOC6B, EXT1, EXTL3, EYA3, F2R, FAAH2, FABP3, FADS2, FAHD1, FAHD2A, FAM110B, FAM114A1, FAM131A, FAM131B, FAM171A1, FAM20B, FAM219B,
FAM220A, FAM89B, FAM8A1, FANCD2, FARP2, FASTK, FASTKD4, FAT3, FBLIM1, FBLN7, FBRS, FBXL12, FBXO28, FBXO34, FBXO44, FBXO7, FBXO9, FBXW11, FBXW2, FCHO1, FDFT1, FDPS, FDX1, FECH, FER,
FERMT2, FGF13, FGF18, FGF7, FHIP2B, FIBIN, FIG4, FIGN, FKBP10, FKBP14, FKBP1B, FKBP3, FKRP, FLOT2, FLRT3, FMN2, FMNL1, FN1, FN3KRP, FNIP2, FOXF2, FOXO3, FOXO4, FOXP1, FRAS1,
FRMD4A, FRMPD3, FSTL1, FSTL3, FTH1, FTL, FTSJ3, FUCA2, FUNDC2, FXR2, FYN, G3BP2, GABARAP, GABARAPL1, GABRQ, GAL3ST4, GALC, GALE, GALK1, GALK2, GALNT17, GASK1B, GATA6, GCH1, GCNT1,
GDAP1, GDNF, GFM2, GFRA1, GGA1, GGA2, GGT7, GID8, GINS1, GIPC1, GIPC3, GJA1, GJD3, GK, GKN1, GLCE, GLIPR2, GLIS3, GLRB, GM2A, GMIP, GMPPA, GMPR, GMPR2, GNAI1,
GNAQ, GNB2, GNB4, GNE, GNG12, GNG7, GNL1, GNPDA1, GNPNAT1, GNS, GOLM1, GOSR2, GPAA1, GPALPP1, GPAM, GPATCH11, GPC6, GPER1, GPKOW, GPN1, GPNMB, GPR161, GPR173, GPRASP2, GPRC5A,
GPRC5B, GPS1, GPS2, GRID1, GRINA, GSDME, GSK3B, GSTK1, GSTP1, GSTT1, GTF2A2, GTF2IRD1, GTF3C5, GTPBP3, GTSE1, GULP1, GUSB, H1-0, H1-10, H1-2, H2AJ, H2AZ1, H2BC12, H4C15, H6PD,
HACD4, HACL2, HADH, HAND2, HARBI1, HAUS2, HDAC11, HDAC3, HDAC5, HDDC3, HDGF, HDIP1, HEATR5A, HEBP1, HECTD3, HEG1, HEMK1, HERPUD2, HES6, HIBADH, HID1, HINT3, HIP1, HIPK1, HLA-DRB3,
HMG20A, HMGB3, HMGCL, HMGCR, HMGCS1, HMGN1, HMGN4, HMMR, HMSD, HNRNPA0, HNRNPR, HOXA10, HOXA11, HOXA5, HOXA9, HOXC6, HOXC8, HPSE, HR, HS1BP3, HSD11B1L, HSD17B12, HSDL1, HSPB8, HTRA2,
ID4, IDH1, IDH3B, IDI1, IFI27L1, IFT20, IFT46, IFT52, IKBKG, IL11, IL12A, IL17RC, ILDR2, IMPDH2, INIP, INKA2, INO80E, INPP4B, INPP5K, INSIG1, INSR, INTS5, IP6K1, IPO9, IPPK,
IRAK4, IREB2, ISG20L2, ITGA11, ITGA7, ITGB8, ITM2B, ITPR3, JAGN1, JAM3, JAZF1, JOSD1, JPH4, JPT1, JPT2, JUND, KANK2, KAT6A, KAT6B, KATNAL1, KCND1, KCNE3, KCTD11, KCTD17, KCTD20,
KCTD3, KCTD5, KCTD8, KDELR3, KDM5C, KDR, KHDC1, KHK, KIAA1191, KIDINS220, KIF3C, KIF5B, KIFAP3, KIFC2, KITLG, KLC4, KLF13, KLF5, KLF7, KLHL23, KLHL29, KPTN, KREMEN1, KRR1, KRT19,
KRT7, KRT8, KXD1, KYAT3, LAMA4, LAMP1, LAMTOR1, LAMTOR4, LANCL3, LAPTM4B, LARP6, LDB2, LDLR, LGR4, LHFPL6, LHX9, LIAT1, LIMCH1, LLGL2, LMAN2, LMBR1, LMBRD2, LMCD1, LONP1, LPCAT1,
LPCAT3, LPIN1, LRCH2, LRCH3, LRCH4, LRRC14, LRRC28, LRRC41, LRRC45, LRRC51, LRRC57, LRRC7, LRRC8A, LRRC8B, LRRC8D, LRRN1, LRRN4, LRRN4CL, LSAMP, LSM11, LSM14B, LSM2, LSM4, LTA4H, LTBP4,
LUC7L2, LUM, LURAP1L, LUZP1, LUZP2, LXN, LZTR1, LZTS2, LZTS3, M6PR, MACROH2A1, MAD2L2, MAF, MAGED1, MAGED4, MAGEF1, MAL2, MALSU1, MANSC1, MAOA, MAP1LC3A, MAP2K4, MAP3K13, MAP3K2, MAP3K7,
MAP7D1, MAPDA, MAPK11, MAPK12, MAPK14, MAPK3, MAPK8IP2, MAPKAP1, MAPKAPK3, MAPRE2, MARCHF3, MARCHF5, MARCHF9, MARCKS, MARVELD1, MARVELD2, MASTL, MATN2, MAVS, MB21D2, MBOAT1, MBOAT2, MBOAT7, MC4R, MCAM,
MCC, MCM3, MCM5, MCU, MED12L, MED20, MED24, MED25, MEDAG, MEF2B, MEGF9, MEIS1, MEIS2, MEIS3, MELTF, MEST, MEX3B, MEX3D, MFAP3, MFSD6, MGARP, MGST1, MGST3, MIA3, MICA,
MICALL1, MICB, MID1IP1, MIDN, MIMS2, MINDY2, MITF, MIURF, MKNK1, MKS1, MLEC, MLLT11, MMAB, MMP15, MMP19, MMP24OS, MMUT, MNS1, MOAP1, MON1B, MORN4, MOXD1, MPLKIP, MPV17, MREG,
MROH1, MRPL30, MRPL35, MRPL40, MRPL42, MRPL51, MRPS11, MRPS14, MRPS17, MRTFA, MSI2, MSMO1, MT2A, MTCH1, MTHFR, MTMR10, MTMR12, MTMR7, MTUS1, MUSK, MVD, MVK, MXD3, MXRA7, MYBL2,
MYCBP2, MYH10, MYL6, MYL6B, MYO5A, MYO5C, MYORG, MYRF, MZT2A, MZT2B, NAA40, NAA50, NAAA, NABP2, NACAD, NAGA, NAT14, NBPF3, NBR1, NCAM2, NCAPD3, NCBP1, NCBP2, NCR3LG1, NDC80,
NDFIP2, NDRG2, NDRG3, NDUFA1, NDUFA11, NDUFA2, NDUFB10, NDUFB11, NDUFB8, NDUFC2, NDUFS4, NDUFV1, NEBL, NEIL3, NEK6, NEK9, NELFE, NEURL1, NEXN, NFASC, NFATC2IP, NFATC3, NFIL3, NFYB, NHERF1,
NHLRC1, NHS, NHSL3, NID2, NIFK, NINJ1, NIPSNAP2, NIPSNAP3A, NIT1, NMT2, NMU, NNAT, NNT, NONO, NPC2, NPLOC4, NPPB, NPR2, NPTN, NPTXR, NR1D2, NR2F1, NR2F2, NRBP2, NREP,
NRGN, NRIP1, NRM, NRSN2, NRXN3, NSD3, NSDHL, NSF, NSMCE1, NT5C, NT5C3B, NTAN1, NTNG2, NUAK1, NUBPL, NUCKS1, NXN, NXPE3, NXPH3, OAT, OCEL1, OCLN, OGFRL1, OGG1, OLFML2A,
OLR1, ORAI2, OSBPL8, OSBPL9, OSGEP, OSGIN2, OSR1, OTUB2, OTULINL, OXTR, P3H2, PABIR2, PADI1, PAFAH2, PAGR1, PAIP2B, PALLD, PAM16, PAMR1, PANK3, PAPLN, PAPSS2, PARP6, PAWR, PBX1,
PCBP3, PCCB, PCDH10, PCDH20, PCDHGA10, PCDHGB2, PCDHGB5, PCDHGC3, PCGF3, PCLAF, PCMTD1, PCNX3, PCYT1A, PCYT2, PDCD4, PDE1C, PDE4A, PDE7A, PDGFD, PDHA1, PDK2, PDLIM1, PDPK1, PDPN, PDRG1,
PDZD11, PDZD8, PEA15, PEBP1, PEX16, PEX2, PEX26, PEX5, PEX6, PFDN5, PGAP4, PGBD1, PGCKA1, PGGT1B, PGM5, PGPEP1, PGR, PHACTR1, PHC1, PHF1, PHKB, PHLDB2, PHLPP2, PICK1, PIGM,
PIGS, PIGZ, PIN4, PIP5K1A, PITX2, PKDCC, PKIG, PKN2, PKNOX1, PKP2, PKP4, PLA2G12A, PLA2G15, PLAG1, PLEKHA1, PLEKHF2, PLEKHH2, PLEKHJ1, PLEKHM1, PLOD2, PLPP1, PLS3, PLXNA3, PLXNB1, PM20D2,
PMPCB, PNKD, PNMA2, PNPLA4, PNRC1, POFUT1, POGLUT1, POLA1, POLDIP3, POLE4, POLR1E, POLR2H, POM121, POMT2, POP5, POPDC1, POPDC3, POSTN, POU6F1, PPA1, PPIAL4E, PPIB, PPIL6, PPOX, PPP1R16B,
PPP1R21, PPP1R3E, PPP1R7, PPP2R1B, PPP2R3A, PPP3CC, PPP4R4, PPT2, PPY, PRCP, PRDX5, PREB, PRELID2, PRELID3B, PRKAA2, PRKAB2, PRKACB, PRKAG1, PRKAR1A, PRKAR2A, PRMT6, PRMT9, PROB1, PRPF19, PRPS1L1,
PRPS2, PRR11, PRR16, PRR5, PRRG4, PRSS12, PRSS3, PRXL2A, PRXL2B, PSG4, PSME3IP1, PTBP3, PTGFR, PTGR1, PTPMT1, PTPRA, PTS, PXMP2, PXMP4, PXYLP1, QPCT, QPRT, RAB10, RAB11FIP1, RAB11FIP4,
RAB13, RAB1B, RAB22A, RAB26, RAB30, RAB32, RAB34, RAB38, RAB6B, RAB8B, RABAC1, RABL3, RACGAP1, RAD18, RAD51AP1, RAD51D, RAI2, RALA, RALGPS2, RAMP1, RANBP9, RARG, RASGRP3, RAVER2, RBBP7,
RBFOX2, RBM12, RBM23, RBM24, RBM45, RBM47, RBMS3, RBPMS, RDX, REC8, REEP1, REEP6, RELCH, RER1, RETREG1, RETREG3, RFLNB, RFX2, RFXANK, RFXAP, RGPD1, RGS9BP, RHBDL1, RHOB, RHOBTB3,
RHOU, RIC1, RIMS3, RING1, RIPK2, RIPOR2, RMND5B, RNASE3, RNASEH2A, RNF10, RNF103-CHMP3, RNF11, RNF115, RNF139, RNF167, RNF168, RNF185, RNF217, RNF220, RNF41, RNLS, RNMT, RNPEPL1, ROMO1, RPL17-C18orf32,
RPLP0, RPRD1B, RPS20, RPS27L, RPS6KA3, RPS6KA6, RPS6KC1, RRAGC, RRN3, RSAD1, RTKN2, RTL6, RTL8A, RTL8B, RTL8C, RUFY2, RUSC1, S100A13, S100PBP, SAMD12, SBSPON, SCAF11, SCCPDH, SCD, SCLY,
SCN9A, SCOC, SCPEP1, SCRN3, SDC2, SDHC, SDHD, SEC22B, SEC22C, SEC23A, SEC24D, SEL1L2, SEL1L3, SELENOI, SELENOP, SEMA3B, SEMA4D, SEMA5A, SEMA6C, SENP3, SEPTIN11, SEPTIN8, SERAC1, SERINC2, SERP1,
SERPINB6, SESTD1, SETD5, SFRP1, SFT2D1, SGCB, SGCD, SGMS2, SGPP1, SH2B1, SH3BGRL, SH3BP4, SH3D19, SHB, SHC3, SHMT1, SHPK, SIK2, SINHCAF, SIRT3, SKA1, SKA2, SKAP2, SLAIN2, SLC12A6,
SLC16A2, SLC17A5, SLC18B1, SLC20A2, SLC22A3, SLC22A5, SLC25A10, SLC25A21, SLC25A39, SLC25A42, SLC27A1, SLC27A2, SLC2A4RG, SLC30A6, SLC31A1, SLC33A2, SLC35A4, SLC35D4, SLC35H1, SLC36A1, SLC37A4, SLC39A1, SLC39A14, SLC39A9, SLC41A2,
SLC41A3, SLC44A2, SLC47A1, SLC50A1, SLC67A2, SLC8B1, SLC9A8, SLCO3A1, SLCO4C1, SLFN11, SLFN5, SLITRK4, SLX4IP, SMDT1, SMIM12, SMIM14, SMIM29, SMIM30, SMOX, SMPD3, SMPD4, SMPDL3B, SMUG1, SMYD2, SNAP23,
SNAP29, SNAPIN, SNRNP25, SNRPD2, SNRPN, SNX1, SNX11, SNX12, SNX2, SNX6, SOAT2, SOCS5, SOWAHA, SPACA6, SPAG9, SPANXN3, SPATA31H1, SPC25, SPCS1, SPINT2, SPMIP4, SPOCK1, SPRYD4, SPTLC2, SPTLC3,
SQLE, SREK1IP1, SRFBP1, SRGAP2, SRP19, SRPX2, SS18, SSBP2, SSBP3, SSH2, SSH3, SSR4, ST3GAL1, ST6GALNAC2, STAM, STAMBP, STARD5, STARD7, STAT2, STAT5B, STAU2, STEAP3, STIM1, STK17B, STK38,
STK4, STON1, STRADA, STRADB, STRIP2, STX11, STX2, STX5, STX6, STXBP6, STYX, STYXL1, SUCLG1, SULF1, SULT1B1, SULT1E1, SUPT4H1, SUZ12, SV2A, SYNC, SYNGR1, SYT12, SYTL5, TAB1, TACC1,
TAF1, TAF10, TAF11, TAF12, TAF15, TAF2, TAF7, TAF9B, TAGLN2, TAOK2, TAPT1, TATDN2, TBC1D13, TBC1D24, TBC1D25, TBC1D2B, TBC1D9, TCEA2, TCEAL7, TCF7L2, TCTA, TCTN3, TDRD7, TENM3, TENT4A,
TES, TEX261, TEX30, TFAP2A, TGFB2, THBS2, THBS3, THEMIS2, THOC5, THPO, THRA, TIMM10B, TINAGL1, TIPRL, TKT, TLL1, TLX2, TM4SF4, TM7SF2, TMEM106B, TMEM106C, TMEM107, TMEM123, TMEM141, TMEM150A,
TMEM154, TMEM167B, TMEM198, TMEM200B, TMEM205, TMEM214, TMEM216, TMEM222, TMEM231, TMEM248, TMEM255A, TMEM256, TMEM37, TMEM47, TMEM65, TMEM94, TMEM97, TMEM98, TMOD2, TMPRSS15, TMSB15B, TMSB15C, TMT1A, TMTC1, TNFAIP1,
TNIK, TOB1, TOMM6, TOP6BL, TOR1B, TOX4, TP53INP2, TPCN1, TPGS2, TPM2, TPMT, TPRG1L, TPST1, TRAF7, TRAM1, TRAPPC1, TRIB3, TRIM26, TRIM29, TRIM58, TRIM59, TRIP6, TRMT11, TRMT2B, TRMU,
TRO, TRPC4, TSEN54, TSG101, TSPAN3, TSPAN31, TSPAN6, TSPYL4, TTBK1, TTC23, TTC33, TTC4, TTLL4, TTLL7, TTPAL, TUBA1A, TUBA4A, TUBB, TUBB2A, TUBB2B, TUBG1, TUFT1, TXNDC16, TXNRD1, UAP1L1,
UBA2, UBAP2, UBC, UBE2N, UBE2U, UBE3B, UBE3C, UBL4A, UBL7, UBN1, UCHL3, UCP2, UGDH, UHMK1, UNC45A, UNC5C, UPK1A, UPK1B, UQCRB, UQCRC1, UQCRC2, UQCRQ, UROD, UROS, USP1,
USP12, USP4, USP46, UXT, VAMP8, VAPA, VASH1, VASP, VAT1, VEZF1, VGLL3, VIT, VMA22, VPS26C, VPS35L, VSIG10, VTN, WASF2, WASHC3, WBP1, WBP1L, WDFY1, WDR13, WDR35, WDR44,
WDR46, WDR47, WDR55, WDR83, WDR89, WIPF1, WNT2B, WNT7B, WSB2, WWTR1, XTBD1, YAP1, YIF1B, YIPF6, YKT6, YTHDF3, YWHAG, YWHAZ, YY1, ZBTB21, ZBTB26, ZBTB41, ZBTB5, ZCCHC24, ZCRB1,
ZEB2, ZFAND6, ZFHX4, ZFPM2, ZFYVE21, ZHX1, ZKSCAN2, ZNF2, ZNF22, ZNF268, ZNF286A, ZNF324, ZNF358, ZNF395, ZNF426, ZNF48, ZNF503, ZNF512B, ZNF525, ZNF558, ZNF598, ZNF660, ZNF664, ZNF691, ZNF747,
ZNF790, ZRANB1, ZRANB3, ZXDB, ZYG11B
